Gene set: CPC001 HCC515 24H-gw 9508-10.0
Species: Homo sapiens
Database: Enrichr library LINCS L1000 Chem Pert
Set type: genes differentially expressed after treatment with a drug or compound
Resource: https://clue.io/

Up-regulated or higher (117):
PATJ KBTBD11 DNMT1 TM9SF1 LOC100508797 PCBD1 QKI IGF1R NPR1 NPM1 KIF22 RREB1 OPTN MAPKBP1 GTPBP8 ACTL7A TCP11L1 PARD3 POGLUT2 TCP10L3 RELB MPZL1 LAMA2 DPT CYP1A2
CRTAP PRKG1 WSB1 TFCP2 CDK7 CEP85 PSMD10 IMPG1 PCNA PPP2R5D PRKX TM4SF1 LGALS8 SHTN1 SYT11 JAG2 LY75 DBP SERPINB13 NRIP3 AP3S2 KCNS1 WDR7 TIMP3 MPP3
IGHMBP2 TJAP1 YME1L1 PID1 NPEPL1 SYT1 SNX11 ADGRG1 KLHL26 ZNF10 GMFB MAPK14 SEC63 PPP1R14B KAT7 NTRK2 PSG3 CYP2E1 MOG DTNA CEP76 ALG12 TAPBPL CCND2 CCDC30
EI24 CAST ITPR1 IL16 TM6SF1 HAVCR1 ABHD6 CPD XPNPEP1 CHD7 MLEC WNT6 APOF CCKBR SFRP1 FZR1 BTF3P11 ATOSB PTMA NPRL3 ATP2A3 PPIA REEP4 P2RY13 ITGA7
IDUA ADSL OR10J1 HUS1 FSD1 EPHX2 LMX1B PKLR DENND1B ACD H2BC8 FGFR4 HUNK IGHM RPA1 IER3 ITGB1BP1

Down-regulated or lower (46):
ABCC3, ADA, AJAP1, APBA1, APOA1, ARHGAP35, ARID1A, ARL3, ASAP3, ASMT, ATF4, ATP6V0A2, B9D2, BABAM2, BCAP29, BCLAF1, BEND5, BMP7, C6orf62, CAPN6, CAPZB, CASP10, CD6, CD86, CHEK1,
CPNE6, CSNK1A1, DAPK3, DDX23, DNAH3, ELOVL5, EPHA7, ERBB3, ERBIN, FBXL6, GLRX, GOLGB1, GRM4, NUP133, NXT1, PPIG, QTMAN, ZNF287, ZNF821, ZNF862, ZNF91
